Revealed High-Dimensional Mass Cytometry GSE146447 1
Homo sapiens, Enrichr library RNAseq Automatic GEO Signatures Human

Study: GSE146447
Set type: genes differentially expressed between conditions of a GEO RNA-seq study

Up-regulated or higher (250):
ACTN1, ADAM15, AGAP2, AGAP3, AHR, ALDH2, ALKBH7, ANKRD30BL, AOAH, AP1S2, AP2S1, APLP2, APOBR, APP, APRT, ARHGAP18, ARHGAP31, ARHGEF10L, ARHGEF40, ARID5A, ARPIN-AP3S2, ATF5, B4GALT1, BLVRB, BST1,
CAPG, CARM1, CCDC149, CCDC6, CD14, CD163, CD1C, CD1D, CD300LB, CD36, CD63, CD74, CD93, CD99, CFP, CIMAP1B, CLEC10A, CLEC4D, CLEC4E, CLIP2, CMTM3, COMT, COX5A, CPVL, CREB5,
CREBL2, CREG1, CRTAP, CRTC3, CSF3R, CST3, CSTA, CTD-2192J16.22, CTNNBIP1, CTSA, CTSB, CTSD, CTSH, CTSZ, CYFIP1, DAGLA, DEF8, DPP7, DPPA4, DPYSL2, DUSP3, DYSF, EHD4, EMB, EMP3,
ENTPD1, ENTPD6, EPHB6, EVI2A, FCGRT, FCN1, FERMT3, FES, FKBP5, FOS, FOSB, FOXP4, FRMD4B, G6PD, GABARAP, GASK1B, GGTA1P, GLIPR2, GLT1D1, GM2A, GNA15, GPX1, GRN, HCST, HEBP2,
HEXA, HEXB, HIP1, HLA-DMA, HLA-DMB, HLA-DPA1, HLA-DPB1, HLA-DRA, HLA-DRB1, HNMT, HOMER3, HPSE, HSD17B4, ICAM1, IER5L, IL13RA1, IL27RA, IL6R, INF2, INPPL1, IRF2BP2, IRF2BPL, ITGA5, ITGAM, JAML,
JUN, KCNQ1, KCTD12, KLLN, LAT2, LILRB4, LITAF, LMNB1, LY86, LYZ, MARCO, MARVELD1, MBOAT7, METTL9, MGAT1, MGAT4B, MICAL2, MNDA, MPP7, MS4A6A, MYCL, NAIP, NCF1, NCF1B, NCF1C,
NEIL3, NFKB2, NFKBIE, NIBAN1, NIBAN2, NLRP3, NR1H3, NUP62, OAF, OSCAR, OTULINL, PARP8, PARVB, PEA15, PEPD, PET100, PGP, PLA2G7, PLBD1, PLD1, PLD3, PLEKHG3, PLP2, PLSCR1, PNKD,
PNPLA2, POLR2E, PPIF, PRCP, PTAFR, PTGS2, PTPRE, PXN, RAB44, RASA4, RASA4B, RCN1, REPIN1, RFX5, RGL1, RP11-113I24.1, RP11-497H16.7, RP11-561B11.2, RPL10, RPL17-C18orf32, RPL35A, RPL37, RPL37A, RPLP1, RPS14,
RPS28, RPS6KA4, RTN1, RUSC2, S100A8, S100A9, SAT2, SELENON, SELL, SEMA4A, SGK1, SIGLEC7, SIRPA, SLC16A5, SLC2A3, SLC38A12, SLC40A1, SLC4A2, SMARCD3, SORBS3, SPINT2, SQSTM1, SRC, SREBF2, STAB1,
STING1, TCEAL4, TCN2, TFEC, TIMM13, TLR5, TMEM256-PLSCR3, TNFAIP2, TNFSF12, TNFSF13, TNFSF13B, TOP1MT, TPCN1, TPP1, TREM1, TSPO, TTC7A, TXN, VAMP8, VCAN, YBX3, ZFP36L2, ZMYM3, ZNF385A, ZNF467

Down-regulated or lower (250):
ABC13-47488600E17.1, ABCC3, AC009022.1, AC023491.2, AC079325.6, ADA, ADD2, ADGRE2, AGO3, AKAP11, ALMS1, ANKH, ANKRD44, AP000769.1, ARAP2, ASH1L, ATF3, ATM, ATP2B1, BCLAF3, BIRC6, BLTP1, BRD10, C10orf105, C2CD3,
C3, C5AR2, CABP4, CACUL1, CASP2, CASP5, CC2D2A, CDH13, CDH23, CDK6, CDYL2, CELF2, CEP68, CFAP46, CFAP57, CHD2, CHD5, CHD7, CHD9, CHST2, CKB, CLN5, CLSTN3, CORO2A, CRIPAK,
CROCC2, CROCCP3, CUX1, CYFIP2, CYP4F22, CYP4V2, CYTIP, DENND3, DGKE, DGKG, DMPK, DMWD, DNMBP, DOCK5, DOP1A, DPY19L3, DUSP5, DYRK2, EEF1DP3, ENTPD4, EPS8, ERCC6, ERICH1, ETS1, FAM20A,
FBXW8, FCGR3A, FGD4, FHIP1A, FIBCD1, FNIP2, FRY, FRYL, GDAP2, GDF15, GFOD1, GK5, GNG2, GPR137B, GSTA4, GUCY1A1, GUCY1B1, HAL, HEG1, HERC1, HERC2, HERC3, HIVEP1, HSP90AB4P, HYCC1,
ICAM4, IL21R, INO80D, INSIG1, INSYN2B, IRAK3, ITGAL, ITGB8, ITPKB, KAT6B, KIF21B, KIF5C, KMT2A, KMT2C, L1TD1, L3MBTL3, LCOR, LDHAP2, LIMD1, LNPEP, LRBA, LRRC37A2, LRRC37A4P, LRRC4, LTA,
LYNX1, LYPD2, LYST, MACF1, MCC, MKLN1, MLYCD, MMS22L, MRAS, MS4A7, MTF1, MTSS1, MYCBP2, NBEAL1, NCOA2, NEURL1, NFAT5, NFKBIZ, NKTR, NOL4L, NOTCH2NLA, NPIPB4, NR2C2, OGA, ORC6,
OXNAD1, P2RY10, PAG1, PDE8A, PDE8B, PDXDC2P, PHF19, PHIP, PHTF2, PIK3CG, PIKFYVE, PLXNA2, POU2F1, POU5F2, PPM1L, PPM1N, PRR5, PTENP1, PTGDR2, PTP4A3, PTPN13, R3HCC1L, RABGAP1L, RALGAPA1, RALGAPB,
RAP1GAP2, RAPH1, RASA1, RBMS1P1, REC8, RICTOR, RP11-458D21.5, RP11-603B24.1, RPS6KA2, RUFY2, SACK1G, SAMD8, SCART1, SCRN1, SEMA3A, SEMA4C, SESTD1, SETBP1, SFMBT2, SFTPD, SH2D1B, SH3PXD2A, SHPRH, SIGLEC10, SIPA1L1,
SLC16A7, SLC44A2, SLC4A8, SMAD1, SMG1, SNX9, SPECC1L-ADORA2A, SPG11, STAG3, STIMATE, STIMATE-MUSTN1, STK26, STXBP5, SWAP70, SYT17, SYTL5, TBCD, TCF7L2, TIAM2, TMEM116, TMEM63C, TMTC1, TP53I11, TPTEP1, TSPYL3,
TTC9, TTPAL, TVP23C, UBASH3B, UBR4, UBR5, USF3, USP24, UST, UTRN, VPS13A, VPS13B, VPS53, WDR11, YES1P1, ZBTB37, ZBTB40, ZCWPW1, ZKSCAN8, ZMAT1, ZNF407, ZNF460, ZNF528, ZNF700, ZZEF1
